# Insulin Resistance DOID-9352 human GSE36297 sample 581

Organism: Homo sapiens
Source: Enrichr library Disease Perturbations from GEO
Set type: genes differentially expressed in disease samples or models against controls
Resource: http://www.ncbi.nlm.nih.gov/geo/

Up-regulated or higher (290):
ACAT1, ACTA1, ACYP2, ADAMTS20, AGL, AHCYL1, AK1, AKR7A3, ALDH9A1, ALDOA, ANKRD2, ANXA2, ANXA2P2, ANXA2P3, AP2M1, APOBEC2, ARHGEF6, ARL5A, ARL6IP5, ARPC2, ATF4, ATP2A1, ATP5F1E, ATP6V1G1, ATRAID,
B2M, BANF1, BET1L, BIN1, BLCAP, CAB39, CALM1, CALM2, CAPZA2, CASQ1, CAV3, CCP110, CD99, CDK2AP1, CFL1, CITED2, CKM, CLEC1B, CLIC5, CLK1, CMPK1, COL15A1, COL1A1, COL1A2, COL3A1,
COL4A1, COL6A3, COX6C, COX7A1, COX7C, CRYZ, CST3, CTDNEP1, CYB5R3, CYCS, CYP20A1, DBI, DBNDD2, DCAF16, DCAF6, DCN, DDX17, DDX5, DEPTOR, DES, DGCR6L, DLK1, DOK5, DPH5, DUSP26,
DUSP3, DYNLL1, DYNLT1, EEF1A1, EEF1A1P9, EGF, EID1, EIF4G1, ENO3, EPM2AIP1, FABP3, FAM53C, FAU, FBN1, FBP2, FBXO40, FEZ2, FHL1, FN1, FSTL1, FTH1P5, FXR1, G0S2, GAPDH, GATM,
GBE1, GJA1, GLRX, GPNMB, GPX3, GPX4, GTF2IRD1, H1-2, HERC1, HERC2P9, HLCS, HMGCS2, HMGN3, HNRNPA2B1, HNRNPH2, HOXC10, HOXC6, HSD17B4, HSPA8, HSPB3, HSPB7, IFNGR2, IGFBP5, IL32, IRX4,
ITGA7, ITPRID2, JADE3, KANSL2, KAT2B, KCNJ2, KLHL24, KLHL41, LAMTOR5, LDHA, LGALS1, LIMCH1, LOC100129361, LUM, MAFB, MAP7D1, MAPK1, MB, MEF2C, MFAP5, MGP, MGST3, MIF, MIR22HG, MLF1,
MN1, MORF4L1, MYBPC1, MYBPC2, MYH1, MYH2, MYH8, MYL1, MYL11, MYOZ2, MYOZ3, NAA50, NDN, NDUFB1, NDUFB2, NDUFB5, NDUFS2, NEB, NEK7, NFE2L1, NFE2L2, NIPSNAP2, NRAP, NREP, NSA2,
NSF, NT5M, OAT, OBP2B, OPHN1, OXCT1, PCYOX1, PDGFRL, PDS5B, PFKFB3, PFKM, PGAM2, PGK1, PGM1, PHYH, PINK1, PKIA, PKM, PLAAT3, PLN, PMEPA1, POLR1D, POLR1G, PPP1R13B, PPP1R3C,
PPP2R3A, PPP3CB, PRDX1, PRKAA2, PRKAB2, PRPH2, PTGDS, PTP4A1, PTP4A2, PYGM, RASA4, RASAL1, RASSF9, REV3L, RNF7, RPL13A, RPL30, RPL34, RPL39, RPL9, RPLP0, RPLP1, RPS13, RPS16, RPS20,
RPS21, RPS23, RPS24, RPS25, RPS26, RPS27, RPS6, RPSA, RTN4, S100A4, S100A6, SARAF, SCPEP1, SEC14L3, SELENOP, SELENOW, SEMA3C, SERF2, SERINC1, SERPINF1, SETD5, SGK1, SIX1, SLC25A4, SMG1P5,
SNRPE, SOD1, SPARC, SRP14, SSPN, STARD7, STBD1, SYNC, SYNE2, SYNM, SYNPO2L, THBS4, TMA7, TMEM109, TMEM38B, TNNC2, TNNI2, TNNT3, TNS1, TOMM7, TPI1, TPM1, TRDN, TSPAN15, TTN,
TUBA1B, TUBA1C, TXNRD1, UBC, UBE2E3, UBE2H, UFM1, VAPA, VBP1, VIM, WDR62, YBX3, ZC3H11A, ZCCHC24, ZNF106

Down-regulated or lower (310):
FLNC, RPL23A, GOT1, CRYAB, TNNI1, COX5B, RPS5, GTF3A, SMPDL3A, MDH1, CHKB-CPT1B, PKD1P1, NMRK2, SDHAP1, COX6A2, PAM, MT1E, ENAH, TMEM184C, SUCLG1, MPC2, LOC100505584, EIF3E, PSAP, TSC22D1,
NDUFS4, HDAC9, ATP5MG, ANGPT1, CHCHD2, PI4KAP2, OLA1, ST13, H3-3B, PDZRN3, TNNT1, PPP1R1A, IER5, H1-0, ATP5F1B, ATP5IF1, UBA52, TAF7, RETREG1, GLRX5, LRRC2, PCNT, RPA2, ATP2A2, FBXO3,
NEDD4, UQCRQ, RPL3L, SLN, RPS19, ACTN3, MT2A, RNF115, PDHX, HSP90AA1, CAP2, PCBP1, P4HA1, RABGEF1, HEBP2, HBA1, BHLHE40, CKMT2, H2AC25, ADI1, USP25, ZNF91, NDUFV2, MT1HL1, TPM2,
POPDC3, IRS1, IFITM3, MTCH2, NPIPA1, PITX2, GHR, HSP90AB1, RPL27, AHSA1, MYH6, RYR1, PRKAG1, NPHP4, RPL10A, USP32P2, MYL2, MYOT, MYOM1, TPM3, RPL29, GSTM3, ERMP1, HBG2, TXNIP,
SMPX, HLA-E, GSTM1, CPEB3, MFN2, GABARAPL3, ATP5PB, CS, AARS1, PRR11, CYB5R1, CD36, ATP5PD, RGCC, RPL19, FYCO1, MMS19, SH3BGR, ATP6V0D1, RPL10, TUBAL3, NDUFB11, A2M, TRAP1, PTPN3,
ASB8, RAC1, PPA1, NCOA4, ADSL, PSMA6, NPIPB5, RPS15, SPARCL1, SLC19A2, ZFAND5, UBE2G1, TMEM70, SESN1, IRS2, EIF3K, RGS5, MYH7, MYL12B, FOXO3, MXI1, ATP5MC1, CA3, RBM38, ATP8A1,
RPS17, CHCHD3, PRDX3, PIGP, NDUFC1, COX7B, NDUFB4, HSPB6, HNRNPA1P10, DNASE1L1, COX5A, HBB, HADHB, ACADVL, PFDN5, BAG6, MT1F, TMBIM4, DRG1, SF3A3, FRZB, LMCD1, CD74, MYL12A, TCAP,
IFITM1, MRPL15, ECH1, AMOTL2, CASQ2, PRKCQ, SLC24A3, ZFP36, ACTC1, VDAC2, MRPL24, HBD, NGRN, RPL4, SPAG7, BCAS2, ZBED1, ADAMTSL2, TNNC1, RPL14, GLUL, TRAPPC9, RPS7, NDUFS8, ALDH2,
RPL5, WDR7, FXYD1, NFKBIA, MT1G, SRSF5, PPP1CB, CEBPD, PRMT1, USP13, TSPAN7, PTP4A3, ECI1, LOC399491, PHB2, GSTK1, IDH3B, MPC1, SLC25A28, NDUFS6, LDHB, REPIN1, SGCG, HAUS2, MYL6B,
KLF10, MT1X, BCL6, CEBPZ, PEBP1, HNRNPA1L2, GPD1L, RPS29, BZW2, SCHIP1, CUTC, RPS4X, SLC25A3, SNHG14, RPS9, RBMX, COQ8A, NAMPT, NOX5, ADCY6, MYOZ1, ITPA, FIS1, LLPH, BTG2,
LAPTM4B, ACTA2, HDGF, RPS4Y1, CEBPB, GNAS, CRIM1, MYO18A, KARS1, ZBTB16, GSTT1, GSTM2, RYR3, EPAS1, CAPN3, NT5C2, UBB, CRYM, ECI2, GYG1, ATP1B1, DUSP1, ATP5ME, PTPRO, KIF1C,
ATP5MC2, SEC31B, PDLIM1, NDUFA3, SDHA, EIF3CL, EEF1G, CIRBP, USP6, RBFOX1, MYL3, TBC1D8, MT1H, BAG1, EMC3, IL12RB2, OSBPL1A, LIMS1, POLR2J, UTP11, NOAZFP, NDUFAB1, RPL32, LGR5, PUM1,
AMPD1, CAND2, TFRC, NNT, SLC38A2, APOD, SNURF, MKNK2, UQCRFS1, DUSP13B

Study: GSE36297
